Organism: Homo sapiens
Source: BioGRID ORCS
Library: Toronto Knockout version 3 (TKOv3) (CRISPRn, knockout, Cas9)
Format: Pool, negative selection
Genes scored: 18052
Analysis: BAGEL
Hit criterion: Score.1 (Bayes Factor) > 3.0
Study: MacLeod G (2019), PMID 30995489

Hits (3381):
PCBP1, UTP6, SNUPN, POLR2L, NOB1, PSMB4, WDR1, POP7, GPN3, WWTR1, NVL, RPL23, MYC, RPL12, PSMB7, CWC22, ALDOA, GPN1, PPP1R16A, TRAIP, PPM1D, RRP9, MEMO1, XPO5, NSMCE3,
CCND1, PSMD11, CDC73, GINS2, WDR74, RAN, HAPSTR1, DDX23, SNRPA1, IMP3, KAT8, FTSJ3, SACS, RPS5, RBM34, TRAPPC1, TBCC, UTP4, NCF1, MON1A, ZBTB11, DGCR8, MED14, DHPS, RPP21,
RPL27A, POLR1H, SNRNP27, NUDC, TEDC1, CCT6A, NAA20, ZNHIT6, UBE2H, ARPC2, SAP18, RPS3, DLG5, NPAT, LRR1, RTF1, DDX46, SUZ12, GPKOW, CENPW, UQCRH, RPL8, CDK9, EFL1, EXOSC4,
PRPF38B, RBM25, HMOX2, TUBG1, CDK6, HSPA8, RRS1, ALG2, KTI12, NOP16, POLR3H, PSMD4, RPN1, NUP85, RNMT, IMP4, PI4KA, CCT5, WDR43, UBA1, RPL10A, TXNL4A, PSMB5, RNF40, FBXW11,
MIS18BP1, DBR1, PSMD3, XPO1, RMP24, TBC1D10B, SF3B1, DDX55, URB1, RABGGTB, SRP14, PRMT5, TAF1C, USP10, GEMIN8, AARS1, ILF2, PWP2, SMG7, ZNF574, PIEZO1, LSM2, DNAJC9, SHARPIN, ALG13,
ERCC3, ISG20L2, NOP14, CAMLG, YEATS4, POLR2H, SETD1A, DUT, CENPX, RUVBL1, HCFC1, ZNF236, ATP5PO, C3orf38, ILF3, NEDD1, HSPA9, MDM2, TERF1, SRFBP1, CLNS1A, IPO7, EHD1, DEXI, SUPT3H,
FANCF, SLC39A13, SPCS2, UNC50, UPK3BL1, NAA50, SGK3, EIF2B1, HYPK, ALX4, POLR2C, RMP64, RBM39, CPSF1, NHP2, POLR1B, GUSB, MFN2, EIF2B3, CNOT3, CFAP298, CDK1, POLR3B, RNASEH2A, RTEL1,
SF1, LONP1, RPLP2, CTCF, CFDP1, SYS1, TRAPPC3, FBXO32, AFG2B, NOC4L, EXOC4, PHB2, WDR77, TINF2, HSPA5, ATP6V0C, PLXNB1, TIMM22, IGHMBP2, ACTR2, LARS1, DHX15, SEC16A, CENATAC, ATP6V0B,
CCT8, GTF2A2, COPS5, IRS2, ELP5, CCDC144A, FARSA, INTS15, ALG1, CDC27, PSMB2, CD164, PSMC6, RTF2, SON, DMAP1, ILK, NLE1, RPL30, KNDC1, DOLK, PSMA6, IGSF3, GID8, RPS9,
NGDN, XTBD1, REXO1, CBX4, GP1BB, ELOB, PRIM1, LAGE3, BPTF, KIF2C, ADGRG5, SRP9, DDX51, PLOD1, DPAGT1, CDCA2, TRAPPC13, SMU1, RAB11FIP3, BUB3, ANAPC4, OTOL1, EXOC3, NOL6, RCL1,
MUC20, KRT74, HEATR1, ELMO2, RPL37A, RPS23, TRAPPC9, CHCHD4, ESPL1, GNL3, NUDT21, PRPF8, PSMB1, SMC3, ZNF277, FAM229B, CIAO2B, INTS8, CCT7, POLE4, IGLON5, PISD, CARS1, XRCC6, SOX2,
WDR75, MDM4, EP400P1, RNF145, SDAD1, SERF2, ESF1, PLPPR3, EXOSC2, CPSF4, HAUS6, ITGA7, RAD51D, TSC2, NUP133, RPLP0, EIF4B, CUL2, PSMG1, TEKT4, CACNB4, PLEKHG2, BRD8, NFKBIE, EEF1AKMT2,
DOK7, ACOX3, GET3, PARVB, INTS13, POLE2, SSBP2, BORA, MEX3A, SRSF1, RACK1, CDC37, SMNDC1, TMEM258, TNPO1, SMG5, INO80, NEFH, DCLRE1B, COG5, TM2D1, TUBB, TOMM22, FXN, CFAP410,
OTUD4, CDK11A, WDR73, SLC35B1, CIAO3, MCRS1, CDIPT, PARN, SPC25, KANSL2, NOC2L, INTS9, SF3B2, NOX4, RBBP6, ATP6V1A, INO80D, C19orf53, ARL4C, DLEC1, NOL7, RBPMS2, COG6, DNASE1L3, TMED2,
FAM234A, RFC3, ARMS2, RTCB, PAXBP1, DOT1L, SNAPC3, UFL1, PDCD2, SMC1A, GNL1, DPH3, LIMS1, PREB, RNF14, ATP2A3, DHX33, CNEP1R1, RPA2, RPL18, LRRC14B, GRIA1, KDM2A, ZNF830, VPS36,
RPS13, NARS1, SAE1, NOL10, ITGB1, YARS1, DNAJC17, XRCC5, NCBP1, USP7, SRPRB, LIN28B, UBE2S, ADCYAP1R1, EBNA1BP2, PDE2A, PPME1, C16orf96, RPL28, CENPC, UFC1, POLR1C, PTP4A3, VHL, ZBTB12,
THOC7, UNC45A, CENPM, SAMM50, METAP1, HSCB, HELB, DDX41, ARF3, LYZ, UPF3A, NINJ1, ESRRB, FEV, BBS7, TGM1, SLC30A8, TBC1D15, CDS2, NIP7, FAAP100, EEF1A2, TARS1, GPR176, PSMA5,
DKC1, TSHZ3, AGMAT, SENP6, ANKLE2, PABPC1, SNRNP40, PPP1R12A, FAM32A, PTAR1, PCF11, LINC01556, NUMA1, EXOSC7, CDC23, MIS18A, TLN2, HIRA, UBC, ST8SIA5, ATOSB, MED17, XRCC4, CYP4Z1, DYNLT1,
RPL35A, SEMA6D, UBR5, SELENOM, SERINC1, TULP4, BRAP, SART1, NDUFB4, CDC25B, ALG14, XRN1, PES1, RPL13, FAM167A, LETM1, SAMD1, IL6, TSLIG3B, WDR33, KY, LRRC41, CDK7, LAMTOR3, POLR2G,
RIOK2, LSM12, HSPA14, SLC23A1, SHLD2, EEF1A1, B3GAT3, PDRG1, RFWD3, DIMT1, DBNL, MROH6, ACLY, PIP5K1C, TAF6, EED, ETV3, TBCA, TLN1, KIF23, SPAG5, SLC12A4, ZNF593, MYORG, NEDD9,
FOXO3, DNTTIP2, LRRIQ1, DHDDS, UTP23, U2AF1, GRM3, BRK1, CHMP2A, WDR12, POLRMT, NUS1, NSF, RPL3, TUBGCP2, ACTL10, SELENOP, FKBP2, MRPL44, SUDS3, EIF3F, UBE2L3, U2AF1L4, RPS2, CHD1,
STK40, DDX24, ARHGAP17, CSNK2B, RRP7A, EPS8L1, VMP1, ASCL1, RRN3, UBL5, CAMK2G, NOLC1, HSD17B12, CCDC183, DYRK1A, RNF217, U2AF2, CCNH, VARS1, SPEF1, NELFE, TICRR, TRMT112, WDR18, KARS1,
RPL31, NUBP1, NUP43, NAE1, PSMD12, TMEM53, HOXA4, RRP1, TBCB, CDC45, ZBTB44, TUT7, RIOK1, CDAN1, RPP40, RTKN, PRRT4, COPS6, MAD2L1BP, CCNG1, TOM1, SNRPB, CCNI, AZGP1, PSMD14,
IARS1, STMN1, SCD, PIGH, ZNF3, SPMAP1, CHAF1B, INCENP, ASXL1, JHY, XYLB, PDSS2, UBE2Q1, KHDRBS1, SMC4, NOL9, TADA2B, COPG1, CHTF8, NFYC, ANAPC11, NAA40, ELP3, DNAJC8, MSRA,
C2CD4D, BORCS5, RAB5B, ARL6IP6, CFAP184, CMTR2, RDH13, TLCD1, HOXA10, EXOC8, IDH3B, SOD1, MMS22L, TTBK1, TNS3, CNOT9, DRC8, MBOAT7, TRAPPC8, HPS1, C19orf25, HMGCR, SART3, TMEM184C, DNAH17,
NTNG1, EIF4A3, MRPL13, DLEU7, PHAX, LTV1, EEF2, PIGT, RAD52, ZFAT, PAK4, ATP6V0D1, ANKRD52, SINHCAF, XRCC3, SDE2, EXOC1, ZWILCH, PDCL, PPP4C, CD163, CHAF1A, POLR2F, TRPC4AP, POGLUT1,
DIS3, DONSON, GPATCH8, REEP2, INTS10, PAN2, SRP19, NFRKB, KANSL3, SHLD3, PLA2G12A, FERMT2, VPS28, PSMA7, SPATA31E1, NUDT16L1, ELN, LPIN1, MSI1, MPHOSPH10, EIF3K, COPE, SLC7A6OS, PI4KB, RAP1A,
VAPB, EIF3D, EIF2B2, SF3A2, NUFIP1, CLDN6, HNRNPU, MINDY1, COPB2, ZACN, KIAA1549, H2AC6, CHST14, TIMM50, TERF2, SF3A3, ARMH3, MED26, RPL27, NSMCE2, LSM6, RAC1, CLDN8, RHOA, SPATA33,
SYMPK, NDC80, INA, GSDMC, ZNF462, NKAP, ACTN1, EMC4, PDAP1, IL12RB1, RBM14, SEC61B, POLE3, C1orf52, GET1, IGFBP4, ST8SIA1, GATD3, NCAPG, EIF2S3, SCARF2, SSRP1, NAA25, NCOA6, RACGAP1,
GPR153, GLUL, RBM42, MTHFSD, KDM3A, INTS4, ZBTB18, MCL1, LSG1, CMTR1, BCL2L10, ATP10B, ZNF624, STUB1, IZUMO1, SUCO, LRRC71, UQCC2, MYLK4, PXN, HTATSF1, CHMP4B, PGRMC2, SAP30BP, PUF60,
CFAP107, SNRPE, STIP1, CDC16, RLF, TXLNB, SERBP1, TPBGL, HDAC3, BRD1, HELLS, IFIT1B, MTRF1L, HOXA11, NOSIP, DBF4, IPO4, RPL36, ASCC1, EAF1, ERCC1, GAL, CDHR5, MUTYH, GJA3,
EXOSC3, BOP1, PPM1G, ABCC6, WDHD1, UTP3, VPS25, SIRPB2, TIMM10, ARMC7, UBR1, PSME4, POLR2E, GPS1, SEPTIN12, POLR3K, RRM1, RFFL, FCRLA, PALM, ARL2, ZNF445, RFLNA, LYAR, SP9,
REEP5, PTPN4, SAXO1, ZNHIT1, INSYN2A, NEDD8, TSR2, NFYA, NRDC, PHLDA2, VSIG10, COG1, SBDS, ENTR1, CLEC4F, CDT1, MCM3AP, SUPT6H, SRRT, IPO13, TGS1, TRIM16, OGFOD3, IER2, ACHE,
SNAPC1, NOPCHAP1, NFKB2, YPEL5, UBE2I, NUP93, AURKB, RRH, OR5AU1, CREB3, PMVK, LIN9, MARS1, CDC123, CINP, NAA15, PPP1R14D, APOC3, SEMA6A, RCAN1, CDR2L, ARL8A, PRMT1, ELP4, SH3GL1,
NLGN1, TSPAN12, CDC6, NUP50, SLC4A8, NPEPL1, PIK3R3, SETD4, HJURP, ACSL3, TPR, COPA, NOP58, FKBP5, KCNN1, TMEM158, TAGLN2, VDR, CDC7, SLC75A1, MAB21L4, MOB1B, GPSM3, CSTF3, HMGA1,
FKBP6, ATP5F1A, ARF4, GTF2H1, CACNA1S, BUB1, ESRRG, CPAMD8, ATP2A2, MSTO1, TOR1B, IFFO2, ZNF791, CHORDC1, QARS1, CSE1L, UBE2O, MEAF6, KDSR, ZNHIT3, ATP6V1E1, CCAR2, OR5AR1, HYAL2, CDK5RAP3,
FRMD4A, COA3, CHURC1, EIF3A, FAU, PRKCZ, TUBE1, MTREX, SRSF10, HLCS, POP5, NRBP2, TAF6L, MTG2, CXCL17, TXN, RAB42, RABGEF1, SPG21, SPC24, PSMA1, NMBR, PRPF40A, AEBP1, N4BP1,
POLA1, FMC1-LUC7L2, THOC2, BOC, RPF1, MCM2, RPRD1A, ERP29, UPF2, SPDL1, DCAF13, CDC42, LTBP1, EIF1AD, BCS1L, ATP5F1C, AUP1, RRP12, TRAPPC11, FOXI1, WDR26, CENPO, NCAPG2, RPA3, ERCC6L2,
PAK6-AS1, MAK16, PRCC, SPACDR, JADE1, CCT3, RPE, TECR, NIFK, SNRPD2, UNC119, PPP6C, FGF20, REEP4, PSMG3, UBTF, NEK11, PPM1J, OPRK1, CCNDBP1, PDIA6, TIMM29, INTS3, GTF2I, MYDGF,
DNM2, ABRAXAS1, SRRM1, HPDL, ELK4, DGKG, KATNB1, EPAS1, LEMD2, SLC31A2, PARL, APMAP, EMILIN2, BPIFB3, HNRNPL, EIF3B, UBE3C, LBH, SFSWAP, IGF2BP2, LRCH1, RPL10, LSM3, DPPA3, VN1R2,
ATP6V1B2, PDCD7, PRX, AMBP, P2RY2, BANP, TUT1, PKIG, AHRR, LACTB, ZNF335, CD47, XKR7, GPT, YKT6, THG1L, NUDT19, NIT1, AQR, RAB1B, RPS19BP1, SEPSECS, OSBP, COPRS, CRPPA,
LAPTM4B, KLHL41, FAM117B, YBX1, USP42, DDB1, PLK4, CHERP, CAMK2A, RPS16, RAD17, USP34, LHB, CEP250, NANOS3, SAFB, GRPEL1, EFHD1, LILRA4, NPC1L1, PSMD6, RXFP2, TSLIG3C, MTRR, RHBDD3,
MCM6, CCNA2, CAND2, PTK2, ZBED6, TUBGCP3, TSLIG1, PEX26, GNA14, OTUD3, CNNM2, VASH2, SPINDOC, GPR31, RPH3AL, BIRC5, VTI1B, ZFP57, RCVRN, DARS1, AVEN, DDX18, PTPN23, CPSF2, CAMSAP1,
CLTC, MAML1, EXOC5, EWSR1, C9orf78, INKA2, OAS2, TFCP2, DIDO1, AKR1A1, ROM1, DNAJA2, CYP8B1, INTS11, FLII, NKX2-1, MAST2, GCAT, CIP2A, WDR25, ADAT2, RPN2, LAMA2, ABCE1, CENPB,
SLBP, C11orf48, NR2C2AP, RPUSD1, BIVM, UTS2, STAB1, KHNYN, TTF2, MRPS18B, NAA35, MORN2, ZNF407, ASCL2, TKFC, EIF5, POLR2D, CREB1, CNTD1, CD320, CABP7, C8orf76, DDX5, GLYR1, FNTA,
TNPO3, CDH22, SARS1, GALK1, IRF7, PTPN1, TMEM253, KPNB1, VPS18, CAPN11, CCT4, PRP4K, GLRX5, FGFR3, RALA, INTS12, ANKRD49, THAP1, BRAT1, SPICE1, SBNO1, BRPF1, PURA, DDX1, ANXA2R,
SRARP, C11orf91, LIME1, MAN1B1, KRI1, SNX15, GAD1, PAQR7, ZNF581, SUN2, CD83, KCTD8, SLC25A45, PRADC1, PSMC1, KNTC1, CIMAP2, MDN1, SPTY2D1, ATP6AP2, RPL4, RPL34, RPS14, TEX10, PFN1,
DYNLRB1, MED21, LENG8, NF1, ASCL5, RPL14, PIK3C3, ARAF, AGPS, MOV10L1, CYP2W1, TP53I3, ZC3HAV1, PJA2, NCBP2, TBC1D28, VCPIP1, ANXA9, PCDHGC3, GINS3, DMRTA2, GPX1, MAD1L1, GALE, PIDD1,
GEMIN6, HPS6, SKI, GLTP, FBXL12, FAM110A, ALK, LINC01548, ETF1, MYADM, ADORA1, S100A3, RBM10, WDR82, GRM8, CARD9, BTN2A2, CRCP, NKX2-2, HNRNPDL, STAG2, EIF5AL1, OIP5, SETD2, WNT3,
C20orf202, FECH, RHOQ, RAPGEF4, MAP4K3, WDR55, CUZD1, PRF1, HAUS5, KRCC1, ZNF217, ELL, SLC9A7, HDDC3, AKAP13, TACC3, BCAM, ALDH1B1, KREMEN2, GANAB, WAPL, TMEM52, STRAP, PTK6, PRPF38A,
HELQ, VPS16, NUDCD3, NHSL1, NUCLEOLIN, FAM204A, LCN1, ARL4D, MAD2L2, CDCA5, C12orf56, PSMD13, TTC27, RPA1, MRM1, SRSF11, COG7, CHIA, HMGN2, SMIM21, MIOS, CCDC152, DDX11, POLM, ESCO1,
RHPN1, SERPINE1, COPS2, ANKRD12, GLE1, CACYBP, SCOC, IPO11, RBX1, ABHD14B, NT5C, HACL1, JMJD6, LAMA3, LMNB1, INTS7, DKKL1, ARRDC1-AS1, SAMD15, TTI2, PAPOLG, LTO1, SPIC, ZBTB1, PPP1R12C,
RAB43, HTRA4, SCNN1A, MANBAL, TOPORS, MYOM2, FOXP1, EPHB3, KCNH4, TSG101, ERICH5, WDR17, DHRS3, UQCRFS1, FRRS1, SF3B3, WIPI2, FERMT1, TARS3, SLX4, PLEKHD1, RBM22, STX4, TAF7, TTLL1,
NAT10, RBBP8NL, POP1, KRTCAP2, NSMF, ARG1, TSSC4, ADRB2, POLD2, DCTN5, ZNF768, SLC30A4, CEBPZ, CCAR1, USE1, UNC13A, SP2, PDPK1, DCAF12, SUB1, CPSF6, OLFML2A, GPR162, ELOVL1, DAD1,
CENPT, ECE2, PARVG, DOHH, SSH3, SLC38A11, PTGR3, SLC25A28, HES3, MATR3, MED30, C4orf46, CHRNA3, RHOBTB3, ANAPC5, SIN3A, TAF1B, CHCHD10, QRICH1, FANCD2, STMN3, PIP5K1A, CBX8, WDR6, NUF2,
ADSS1, TESC, RMI1, NOX3, CCIN, BPIFB1, KCNC2, RNF212B, ATG2A, ZNHIT2, HEMK1, POLR2B, CENPI, SLC35E1, SMCHD1, SSU72, IGF1R, HACD2, XAB2, SCN11A, MCM3, SMIM18, TBCD, PRPF3, VPS29,
HAUS4, KRTAP26-1, LPCAT4, ENAH, RAVER1, MRPL45, SPSB2, ACTR5, PPP4R1, P2RY14, ERCC6L, UBA3, HARS1, EVI2A, LRP2BP, RTN4RL1, SLC9A4, ARHGAP35, HDGFL3, RASGRP4, CARD11, FJX1, WNT5A, OR2M2, SYDE2,
METTL23, ZC3H3, XPO4, BICD2, OXCT2, LDLR, PDE6G, DDX19B, MSL3, STXBP1, CDKN2B, GAST, ACTR10, TMEM200C, HECA, AP4B1, FASTKD3, MRE11, ATP1B3, ANKRD17, NUDT17, NDUFS2, SOAT2, SH3YL1, TRIM41,
SPATA31J1, KCNQ2, DHCR24, CNOT7, RAMAC, WHR1, RSBN1L, PYROXD1, ZNF136, RANGAP1, TNFSF15, MAP3K20, ADM, LINC01588, PSMC5, LPP, SMIM5, FIMP1, ZNF85, IL17C, NTPCR, TFAP4, HAUS3, HEY1, RPL32,
GRAMD4, EEF1E1, MTERF1, PIGW, DSN1, CPEB1, BRIX1, NUP153, B3GNT2, MAF, OXSM, OTOF, VPS41, NFE2, BTBD2, PRXL2A, GCM2, ATG14, PTP4A2, MICALL2, LSS, KMT5B, CUL1, CTNNBL1, WLS,
GJC1, MARCHF6, TFDP1, ENOPH1, ZMYND11, SLC44A2, ACY3, PPIA, CDK12, CALM3, DOCK2, KCNV2, CENPL, FAM124A, ZNF397, PRKAR1A, NAA38, SFTPB, WAC, GCNT4, GTF3C1, TBP, RNGTT, UCMA, GPATCH1,
USP39, DDX20, DGKQ, C6orf52, BAG4, SRSF7, HAUS1, BHLHA9, SKA3, SLC2A5, ABCA10, MAP1S, CCDC174, FES, OVOL2, FBXL14, PROSER2, SH3RF1, FUT3, AATF, TEDC2, POU3F2, PIF1, CCDC86, DHX37,
RNF7, VWDE, RICTOR, CEPT1, TTLL5, ATP5ME, SSR1, DYNC1LI2, GPR151, C19orf33, TCERG1, CRY2, KATNBL1, CIAPIN1, VDAC2, CAST, CD248, CCDC117, RCCD1, PARVA, EGFL7, MRPL57, FBXO31, ADAMTSL1, TEX38,
CYC1, UPF1, OR7G2, PDCD5, ABHD1, NHLRC2, NAGK, ACRBP, CABP4, MGAT4B, CBL, GPRIN1, ENDOU, RBM48, NXPE3, CBX3, ISLR2, VENTX, TMEM33, SMTNL2, PRR33, DR1, CAVIN1, CCDC91, RPF2,
PGLYRP4, CLCN2, YRDC, LINGO1, FAM50A, KLC1, CST9, PCDHGA7, SF3B5, XPC, MRPL40, DRC4, WDR36, PCMTD1, BEST4, PLA2G1B, MTA3, GPR156, EIF3L, OTOGL, PRSS42P, FGF11, SNAPC2, GATAD1, ZDHHC7,
FAM161A, IMMT, POPDC2, TMED10, RPP30, ALG3, TCOF1, FCF1, TSKS, ABCA2, ZNF333, PTDSS2, MIMS1, DAXX, ABCD3, BRF1, MISO1, TCP11L1, APH1B, TRMT10B, HECTD3, C1orf74, SUGP2, GJB7, NFS1,
HBQ1, ADGRG1, GALR2, ABHD15, GPR135, PGM5, ARHGEF37, ELANE, TCF3, RPP14, DDOST, ADI1, CYGB, GTF3C5, REX1BD, CIDEC, RXFP4, OR2H2, ATL2, KCNC3, PRUNE1, ADCYAP1, PNN, RAPGEF6, SNU13,
ZNF786, DAPK3, ATP5F1D, ZNF285, ALG11, TSNARE1, PPFIA1, POT1, FARS2, ABL1, OSTC, WNK1, MED10, CBX2, SMAD6, HTR1B, PPCS, GTPBP4, TSEN2, PLXNA2, HIF3A, CRKL, P4HA1, TTC3, NUDT8,
TDRD3, FBF1, PPP1R16B, MIS12, RELCH, PPP1R1B, NRL, SLC45A1, OR13J1, MFAP1, IAH1, TAF1A, GTF3C4, LIAS, GPR27, MRPL33, BCL2L1, COL8A2, SELP, MAP2K1, GEM, TSBP1, ZFYVE16, RFX1, NTHL1,
PKP1, HYAL4, ZFAND3, TULP3, DPH2, LINC02899, DHFR, PNLDC1, TLE3, SLC25A16, NLRP12, HAND1, SRP68, ANKS1A, CEP57, MEOX1, ASRGL1, AMER3, ORC1, SOWAHB, PPA1, ATRX, TAS1R1, UBE2T, INTS5,
EXT1, SMIM14, ACVR1B, DNAJB6, SLC27A3, FAM106A, ZC3H8, TPX2, ZNF823, OR13A1, PSMD1, NOTCH2NLA, FAF1, RAB5A, PSMD2, TMEM167A, OR10Z1, CDHR2, RANBP2, UNC119B, SPP2, POLI, POC1B, APOL6, MLEC,
HIP1R, CD63, FAM149A, CNBD1, EXOSC5, MANEAL, CTDSP2, SPAG9, NUFIP2, YAE1, CIB3, CCNC, SLC38A7, MCUB, MREG, PRMT7, HSD11B1L, ZMYND8, RAB17, MCMBP, GRIA2, RPS11, GOSR2, L3MBTL2, TRAM2,
LY6G6D, CATSPER2, COQ9, SKIC8, ARRDC5, SRBD1, ZNF777, TASOR, PPP1CA, TOMM40, ACIN1, PRKAB2, MED27, AURKA, SYNM, NAA10, FCGR2A, POLR3F, GRID1, MRPS23, TRIM28, SLC22A3, SCEL, C9orf50, ARPC1A,
GARNL3, ABHD14A, ID4, UFSP2, TRIM37, PMPCB, FAAP20, GPI, METTL8, SLC30A7, PCDHGA5, PTPA, SALL1, ITPKA, SCGB2A2, CPAP, PNPLA1, IGSF22, STEAP4, NDUFA2, SCAF11, ACAT1, SDK1, ORC3, TWNK,
C12orf43, CIMAP1B, EFTUD2, CNOT6L, NSG1, CARD8, PATZ1, NLN, ACTB, RNF126, ZNF34, MTMR9, DEPDC1, TUBD1, DXO, ENO1, RHOG, GSTO2, VKORC1L1, MED6, PSMB3, HNF4A, NCSTN, CPLX2, RBM15B,
TBCE, IL17RD, CRBN, RNF169, LEPR, PCDHA5, PROS1, YTHDC1, FANCA, FILIP1L, UTP20, CHPT1, MED11, FANCC, THBD, CORT, SOX12, FAT3, KCNC4, TDG, MRPS14, ADO, RING1, RABGAP1L, TNIK,
CLDN15, RAD1, NEK2, ADAM12, GRIK4, KCNAB3, EEPD1, FOXN4, ST3GAL6, ATP1A3, AK9, LINC02897, SLC33A2, TIFAB, MRPS16, CNTRL, PABIR1, LLPH, PDIA2, ARHGAP29, METTL27, NOP2, TIAM1, IL27, MYRF,
NAPA, ZNF101, NDUFS5, IRGQ, CCDC88C, INO80B, DNAJA3, THAP12, AGAP2, AKIRIN2, SLC22A31, PPP1CB, TMEM242, SMIM3, HELZ, ARL6IP4, RBM28, DLGAP4, RTBDN, MED18, SLC12A2, THAP5, LGALS3, APOC4, ATAD5,
RPS8, PDGFA, NKX6-1, CNP, DTL, L3MBTL1, TEAD1, SLC9A1, CNOT11, TTC7B, MIF4GD, RSPH6A, HTR7, STRADB, YLPM1, FKRP, TSPAN1, PRELID1, NOC3L, ZMYND10, PSMD7, TRIM14, CFAP97D1, PRAM1, POMT2,
RBP1, H3-3B, BRI3BP, PPP1R1A, NAA30, POLG2, MRPL10, LUC7L3, SDR39U1, HBM, ADM5, EEIG1, CCDC17, EDNRA, DSCC1, PMF1, ATP7B, PTPRN2, CFAP91, EIF3I, RAE1, PALD1, MIDEAS, NUP98, NELFCD,
CHCHD5, TMEM51, DDX60, COQ8A, CYB561A3, PRKAG3, TESMIN, DIRAS2, ICE2, RERE, GDPD3, ZBTB45, CRLF3, CLN3, SLC19A1, SEMA3E, HIPK2, TRAPPC4, MTNAP1, COX7B, ING5, ANKRD33B, NOP9, GRK4, TMEM145,
TBC1D22B, MRPL50, HRH2, NRXN2, SETD5, CACNA1H, SFRP2, SAMD10, ISCU, CAAP1, DOCK5, AREL1, UQCRB, ZNF695, NIBAN1, USP25, GHSR, UPK3B, NRG3, RDH5, OR51I2, TJP1, DYNC1H1, BAIAP3, PAQR4,
AKAP3, NOL12, SMC6, MMS19, CHRDL2, PTGES2, IKZF2, EIF3G, GAS2, TNNI1, KCNK12, OR1G1, DTX3L, NECTIN2, ATP6AP1L, HAGHL, RPS15A, DENND4A, POLE, ZP2, TOP3A, SV2C, JPH3, GDAP2, FBXO41,
ARHGEF39, RIPOR1, TLK2, CDC5L, GRHPR, STK32B, CD86, BCCIP, ZNF580, CENPA, SASH3, EDF1, NOS2, IL2, B4GALNT4, PRPF31, SPDYC, MVK, RTRAF, CRIPTO, CHCHD1, CHTOP, GPR137C, DNAJC22, SH2D4A,
FDXR, ATRAID, SLC35A2, PMEL, TMEM200B, ACADS, APOBEC2, MAML2, GTF2H4, GZMM, FGFR2, CTH, TTC14, COPZ1, TMIGD1, GOLM1, MDS2, CTXN1, DEFB136, COMMD3, TAF13, ABCF1, TGM6, FAM180B, TANGO6,
RSU1, IGSF9B, SLC2A13, SMAP1, CIMIP6, BDKRB2, NUDT4, PRSS37, CFAP418, NOP56, STYX, ACTN2, USP5, MS4A10, ATP6V1C1, ACBD6, SEMA4B, POLQ, PEX10, FLVCR2, ZSCAN31, TLE1, EDRF1, MSANTD3, BRMS1,
PTPMT1, POFUT1, TMEM160, EIF6, VCF1, FILIP1, ELP1, CLEC4G, MLN, CREB3L1, RPS4X, HRAS, POLR3C, PRKN, TRIP6, PLXND1, DERL1, SPA17, RPAP2, KRT24, ZC3H11A, GOLIM4, ESPNL, CALML5, TM7SF3,
GSK3B, PRORP, HAP1, GCH1, RNF150, COX5A, MAP3K8, SMC2, LSM10, WASF2, CHRNA7, PAQR3, HRH3, PDLIM7, CBLB, DCK, FOXF1, ASB17, UBN1, MYH13, TBL2, ABAT, RHOF, HSP90AB1, G6PC2,
NRM, DPY30, RPL35, RAI1, EIF4H, PAFAH1B2, GTF2A1L, NXT1, PRNT, CIB1, FAM13B, PDCD1, OTUB1, SIRT5, CHDH, CENPE, ZCCHC9, CWC25, RRM2, CIAO1, MCM4, SST, GTF2F2, SEMA5B, PEX1,
YIPF3, MMP14, MCM10, DCP2, PSMA2, CAMK2N1, EMC7, NAALAD2, TFB2M, LHX4, ANO6, ANTKMT, HSPB1, HIGD1B, SEPHS1, LITAF, MED20, VPS72, SPRTN, SCP2D1, PAX3, MRM2, GULP1, SH3PXD2A, TMC5,
DHX8, COIL, CRYM, IL6ST, RMC1, ZDHHC8, FBXO10, BYSL, LDHC, RHOT1, NACC2, PRDM7, DAP3, CHMP5, SLC50A1, ACTL6A, ZMAT5, HM13, DOCK10, HEBP1, VKORC1, CEP192, STIL, BEND6, ALDH16A1,
ABT1, SYT12, PROCA1, NICN1, JTB, ZNF736, SLC10A7, SHBG, DNMT1, ANKRA2, ANKFY1, DNM1L, ZNF280A, GTPBP8, PYCARD, TYW5, SF3B4, ASIP, EIF2B5, DCAF16, NPY5R, AADACL3, PRPSAP2, CCND2, TKT,
IGSF23, SNRPF, SULT2B1, VARS2, TPD52, PSMA4, MMEL1, C2orf81, USP50, TLL1, NOP53, PRMT9, PPARA, HADHB, ADM2, SMC5, ADRM1, PAK1IP1, TAF5, TMEM143, RAB25, PAOX, UFD1, IL1R2, TMEM63C,
TSPAN33, GLRX2, CMPK2, LCN10, RNF113A, TFAP2E, BABAM1, FAM20C, ARPC4, PRDX2, SORL1, NR0B2, RPL5, ODF1, LMOD2, PFDN6, TUSC3, PHYH, FAM209B, BOD1, CD200R1, KCNJ13, CHMP1A, SUGT1, SPRY2,
TSEN34, TMEM256, ACTR1A, MZT2B, MSH5, HDIP1, SARNP, DDO, ZBTB4, TBC1D9, SLC35B3, ATP2B4, POLR1E, ZPBP, RADIL, TENT5D, ZG16, RPE65, BUD31, KLF7, MCM5, H2AC20, ERICH6, PRPF4, PLCH2,
POSTN, HIPK3, SLC25A33, LDAF1, BCL2L12, PGCKA1, DNAAF2, TRIM24, ITGAL, PRSS50, MARVELD1, IZUMO4, ZCRB1, TRAPPC2L, VWA2, NELFB, TRAPPC12, MED9, ZNF76, ADAMTSL4, KRT73, TRIM43, NGRN, CD2BP2, MICU2,
ADGRF4, ZNF595, CNNM1, MED28, MSH6, GPR75, MINDY4, DYNLL2, TFIP11, C8orf74, TMEM51-AS2, PCDHA11, ELMOD2, FANCL, RNF180, ARFGEF1, VPS4B, SLC6A13, CCDC90B, GTF3C6, BANF1, H4C5, B3GALT4, EBLN2, WIZ,
MAPKAPK2, KMT5A, USP20, TRH, RPL19, DNAH1, ZSCAN12, CLIC3, ANKH, IL10, COX7C, SLC18A1, SS18L2, MYH6, VOPP1, PPP4R2, MTX2, SIRT3, LECT2, IGFBP2, PEX11B, HPGD, MOGS, GALNT5, PPIL4,
USP21, PLPPR1, SLC25A19, ANKRD65, VPS33A, DDX42, CENPN, SLC12A9, ARHGDIA, KDM1A, FSD1, SHISAL1, PSMD8, PRRC2C, ANGPTL4, BAK1, ZNF584, PAGE3, CD8A, CD58, SEPTIN5, DZANK1, ELF3, TCF7L2, NMD3,
MCM9, TCF25, KCNH3, DERA, OR13C4, STK4, CYB5R5, HNRNPA0, UBAP1, MYH8, DLGAP3, CATSPER1, SLITRK3, SREK1, EMILIN1, GLUD1, CAMTA2, PGS1, CORO1A, HS3ST3B1, PSMA3, SYNDIG1, DCAF7, SMARCAD1, LPAR3,
B4GALNT1, TNNC1, FOXN3, ATP6V1D, PCCA, MED25, EDA2R, PPM1L, PRSS21, KCTD6, PRR25, MLNR, FAM151A, PUM3, WIPF1, RAI2, OMG, TRPM8, TLE4, AMD1, PRDM16, ARID2, SNX8, EDEM3, NLRP2,
NSFL1C, MANSC1, ARFGEF3, OR5B2, RIPPLY3, ZNF564, CYP2S1, TPTE, PSTK, AKR1B10, ACOXL, RPL39, MRGBP, LGI3, OTOS, PRMT6, MATK, NOM1, CCDC47, LRP8, UCN3, SEMA3G, COASY, AIFM1, SEH1L,
PREX1, WDR46, CAPN10, NRP2, DUOX1, ACTR3, PPP2R1A, NHLRC3, CRYGS, TRNAU1AP, ENY2, C16orf90, LRP5, A1BG, FURIN, CLDN9, ACER2, RPL18A, CTIF, TAF12, POU2F3, TLNRD1, FTCDNL1, DYRK1B, TEX15,
SF3A1, SCAF4, DEK, ATXN7L3, CCR6, ZNF133, RPL7A, WDR3, GPAT2, RFX3, CDH5, LAP3, FBXL6, OLAH, UHMK1, GIPC3, LRRK2, RPS6KA4, SGPP2, ZNF248, BCL7C, HNRNPK, SPATA18, SREK1IP1, HNRNPD,
LRRC20, LCN6, PCDHB11, MAFA, MIR1915HG, PRR12, EAPP, FLG, FBXO5, SOCS3, TFAM, HTT, FIBP, CTSZ, MRPS21, MTOR, SFR1, ZNF436, RAD9A, PRC1, RNF144B, TESPA1, MGAT3, SERAC1, ASPNAT,
SYNPO2L, TAF8, RFX8, PRRT2, LAMB3, NDUFB7, IHO1, ZNF433, GOLM2, MEA1, GABRG3, KAT6A, FDFT1, CGNL1, KRTAP15-1, GRB2, URM1, SLC35A5, HJV, TCHP, RHOV, OBSCN-AS1, SPX, ZNF579, PMM2,
ID1, SLC45A3, KPNA2, KNL1, CLDN17, FBXO3, WFIKKN2, MAF1, PDK4, UBA2, DHH, ACO2, AMPH, COL9A1, HLA-DPA1, KAT2A, ZBTB17, WNT5B, DUSP19, GABPA, RPIA, SLX9, IQCH, COMMD6, CD44,
SERPIND1, DNAJA4, NABP2, SECISBP2, SANBR, ACVRL1, IBSP, TMEM81, NOL11, BMERB1, MRPS15, FAN1, TMEM11, GJC3, IER5, SPOCK1, NAPRT, APOBEC3C, PLK1, TGFBR3L, ARPIN, MID1, LRRTM2, ADAM33, CAPN12,
FEZF1, DDX56, ARK2C, TMCO6, OR10G8, CS, TNFRSF11A, GPR37, NMS, NPHP3, TBCEL, C16orf54, TRIM66, TMEM183A, STX5, TCTN2, COA6, RNF212, TMEM234, DLG1, SPECC1L, MIEN1, MARVELD3, NBN, UTP14A,
CYTH2, SERPINF2, ARID5B, HCK, CYP27B1, NPY2R, PTH1R, MRO, CTRB1, MYG1, C11orf87, BLOC1S4, S1PR2, GSPT1, MTAP, PTCH1, BET1L, UBE3D, ZNF775, CRNKL1, PTPRN, SOBP, PAFAH1B1, SHANK2, SLC35C1,
ZSCAN32, ODAD3, MRPL49, HOXA3, WIPF2, INTS6, STK3, PDCD11, GCSH, AZI2, S100P, REEP6, TIMP4, TUBGCP6, RABGAP1, MAPK15, NKX2-8, WBP2NL, CRHBP, PDXDC1, BSN, COA1, ABCB7, DCTD, MESP2,
CCDC12, FRAT1, KLHDC7A, TMEM181, OR10G3, PRAME, TIE1, GSTA4, AKAP7, RBP2, CRABP2, COPS8, ACAD10, RPSA, ME1, GDPD5, RGS17, OR10H1, SFT2D2, FRMD7, NUP155, PPIL1, SRGAP3, INTS1, PCDH20,
PHETA2, NPTX1, ARHGEF15, ADAMTS8, APLP2, SP140, ATP6V1G3, RPL7, SAG, TTYH1, PHF14, KAZALD1, OR51Q1, KLHL22, FST, MYH7, UGT8, AQP3, KIN, CCN3, ACOT13, GRK5, PET117, NLRP11, NDUFA6,
RAMP2, CD48, HTR2B, TOP1, CHST4, AGA, DMP1, FCER1G, HCAR1, KLF11, NELL1, LRRK1, SCLT1, ADCY6, UTP18, RAB1A, LPGAT1, ODR4, CAPRIN2, C4BPB, FABP1, SLC30A6, INF2, SMAD3, SARM1,
PCDH10, RASGRP1, UBE2C, COX5B, NEUROG2, HERC1, PON1, MIX23, SNRNP200, TRIM25, RASGRF2, SLC4A7, KLF4, OR4D9, CLASRP, OGG1, CHFR, EEF1AKMT3, CRACD, RAD21, PHF1, ATXN1, EFNA5, TMIGD2, ZNF410,
WNT10B, TMEM69, CACNB1, SAMHD1, CAPG, NSMCE4A, TAS2R1, NME8, REG4, PLXDC1, AURKAIP1, HYAL3, GCN1, SLAMF6, CEBPA, NACAD, COPS3, VMA21, C1QTNF4, SPRYD3, PPP1R3B, GLTPD2, SRP72, BCL2L2, PRSS36,
CACNB3, CDC40, TPRG1L, ABHD16A, MED31, ATP1A2, ZNRF2, SCUBE1, EMC1, PEX39, CFAP53, MTFMT, LINC01465, GLI1, TUBAL3, SKP1, TRPT1, RPS27L, MOGAT3, LIG1, LYSMD3, R3HDM1, PTDSS1, MINPP1, ITFG1,
SPATC1L, FYB2, EIF3E, CLSTN2, CCP110, TAF4, GCK, KIAA1549L, SACK1F, SYNPO, SFRP4, CYP2F1, NOVA1, PI4K2A, MRPL12, SPTBN2, PEPD, MEF2C, RILPL1, TOP1MT, PSMB9, AK2, ATP5F1B, H4C3, RUNX1,
ACSBG1, CLDN20, BZW1, MICAL2, VSX1, CNKSR1, VMA22, GUCA2B, FAM220A, GIMAP6, IRGC, THAP3, NR1I3, GNB3, TTC9, TBXT, MBL2, MAP3K7, BBLN, NUDT7, DAZAP2, ATG2B, OR2AJ1, ASF1B, CD274,
SRF, RB1CC1, CDKN2D, C22orf23, MTBP, OSGIN1, TADA3, SOX3, SCFD1, CSK, GNB4, XPOT, COP1, UBA5, CYBRD1, HMCN1, HERPUD1, FAM163B, SPI1, FCSK, KLKB1, RAB5C, NCKAP1, PHYHIP, MEIOB,
TRIM44, C9orf85, SHC4, NCBP3, SRSF5, KRT6A, OR1D2, TPT1, SERGEF, ZNF780A, ERLEC1, MAPK1IP1L, PPP1R26, PFDN5, ECT2, FEN1, THOC3, PODNL1, ATXN10, ANTXR1, LORICRIN, FMO1, AANAT, UQCC3, TRIM38,
CDKN2AIP, BARX2, DNAH11, TMPRSS6, TRIM45, BLACE, AKNAD1, TMC8, MGARP, OR1K1, PYGO1, WRAP53, NKX1-2, NRAP, AHI1, CHD7, INHBC, ARX, TTC38, MPHOSPH8, PDK2, NDUFA13, DLEU1, MCM7, IFNAR2,
PRKX, EIF4G1, MED7, UBFD1, ZNF451, METTL1, PUM2, AKT1S1, DNAJC24, NLRP1, ASCC3, KLHL11, DEDD, TBX6, RXRA, MED8, CARD19, ITGB8, ERLN, DUSP16, TCP10L, CFAP20, ZNF408, SNX7, RIF1,
PRR22, SPINK7, DOCK6, GBX2, TMEM86A, C15orf62, ZNF862, TRIM8, PPM1A, TMEM88, CLU, MBTPS1, TIMD4, MAGEB3, KLF16, TTC24, KIF25, GOLGA3, ELP2, PTPN9, ENTHD1, ZNF655, TIPIN, LRSAM1, MARS2,
NIPA2, DMTF1, ZBTB48, CLEC2D, PTGER3, KAT7, SUPT5H, TMEM175, PLCD1, TMEM268, NUDT3, BCL6B, TRMT5, RIMS4, AHNAK, FOXL1, FANK1, SEC61A2, NRDE2, MOB4, RTP1, ADGRE3, VDAC1, RARRES2, BSPRY,
QKI, MUC17, DNLZ, SLC67A1-AS, WEE1, SH3BP1, HUS1, SURF2, OAS3, PYGL, HMX2, CCNF, STK36, STAU2, USP31, CENPP, AOC2, AVPR1B, NDUFAB1, PDE12, TAAR8, DRC7, NKX2-3, NUP188, GAN,
EGLN1, AMPD1, CDKL2, ODC1, RAMP1, SAR1A, CTNNA1, CLDN19, FAM3C, GRN, MRGPRF, RHOD, MALT1, F2, DDX27, SH3RF2, ACTBL2, NCOR1, HSH2D, PHLDA1, RMDN3, AASDHPPT, GAS1, MAPK11, YY1,
AK4, TSHR, XXYLT1, PCDHGA8, TMEM238, TRIP13, UNC5D, ELOA, ITPKB, MECR, TAP1, POLR3A, AC079612.1, LRP1B, RHNO1, FSTL5, KRTAP23-1, ABITRAM, ENTREP2, SAMD13, IL38, MFAP3L, MRPL48, ZSWIM5, CHPF2,
LAG3, GPRC5A, USH1G, RPL38, COG8, RIMS1, WSCD1, BDNF, ABCB8, TBL1X, MPEG1, ATF4, KCNQ1, AQP8, BUD23, TRIM59, SLC6A9, ROGDI, MAFB, CRYGA, PCDHA7, ANKRD24, PCCB, PTCHD4, GPM6B,
VWCE, ZNF843, FIBCD1, MTERF3, SLC25A29, FAM120A, MCOLN2, KCNA6, CTTNBP2NL, ZW10, RNPEPL1, IGBP1, MRPL24, ATRIP, B3GNT8, CCL27, C1orf226, TNFRSF8, KRTAP5-9, GINS1, TPRX2, RINT1, PPP1R9A, ZRSR2, SPRY1,
COPB1, MPRIP, ME2, CACUL1, C1orf94, AGO4, ZIM2, RBMX, ZFPL1, TMED4, SNW1, TRAF7, SYT11, IKBKE, CDH2, FHIT, PNKP, XYLT2, HSPB6, IL4I1, RAPGEF5, SLF2, SMPD3, LOXL3, CTF1,
LIPF, SMG8, ANXA2, SDF2, EML1, YIPF7, PRR14L, SV2A, OR4D1, SLC68A1, DIS3L2, TTLL10, ETV6, THOC1, SPRR2G, CRAMP1, RFC5, NUP214, FRG2C, PAX7, DKK1, RILP, FGD2, PPP1R35, TCF23,
TATDN2, CCDC186, PRRC2B, CNPY2, HIKESHI, DRG2, CAPN3, DDX49, PRDM6, KIF21B, PDZK1, LY6G6F, POLR3D, TNFSF9, TMPRSS9, RALGPS2, KLF1, MZF1, KRT82, SHISA6, SAAL1, EXOSC8, GRIP1, PARP1, AP001816.1,
BPIFB6, MIA, SLC22A13, RAD54B, CCSAP, ATP2C1, OLA1, NELFA, CENPF, WDR47, SLC25A35, RPL13A, PARM1, ZNF441, SLC5A8, SHCBP1L, KIFC1, NDE1, IFITM1, OR5D18, PDE4A, ERH, EFNB1, ASNSD1, DNASE2B,
CNTN2, MBD5, LIPJ, HSPA12B, HDHD2, NFATC2, GRK6, LMNA, CASP14, ZNF738, LEFTY2, TAS2R7, WARS1, SGO1, ZNF213, F2RL1, RBM8A, ELAVL2, FDX1, PURG, SQLE, HES7, SNX32, TRA2B, RRAS2,
TRAF3IP2, C1QL2, PDCD6, TMEM38A, SCAMP5, EHMT2

Screen: Cell-essential genes in HF7450-Cas9
Hit genes have a minimum BF of 3
Cells: HF7450-Cas9 (Neural Stem Cell Line)
Setup: Timecourse, 14 Doublings
Phenotype: cell proliferation
